# calcium folinate-3442

Organism: Homo sapiens
Source: Harmonizome dataset CMAP Signatures of Differentially Expressed Genes for Small Molecules
Set type: small molecule perturbation
Association: gene-small molecule associations by differential expression of gene following small molecule perturbation
Measurement: gene expression by microarray

Increased expression (100):
- ACBD4 (acyl-CoA binding domain containing 4)
- AFAP1 (actin filament associated protein 1)
- AGFG2 (ArfGAP with FG repeats 2)
- APBB2 (amyloid beta precursor protein binding family B member 2)
- ARHGAP1 (Rho GTPase activating protein 1)
- ARHGAP35 (Rho GTPase activating protein 35)
- ARHGDIA (Rho GDP dissociation inhibitor alpha)
- ATP2A3 (ATPase sarcoplasmic/endoplasmic reticulum Ca2+ transporting 3)
- BICDL1 (BICD family like cargo adaptor 1)
- BUB1 (BUB1 mitotic checkpoint serine/threonine kinase)
- C10orf95 (chromosome 10 open reading frame 95)
- CCNO (cyclin O)
- CDK13 (cyclin dependent kinase 13)
- CTRL (chymotrypsin like)
- DYRK3 (dual specificity tyrosine phosphorylation regulated kinase 3)
- ECE1 (endothelin converting enzyme 1)
- ELK4 (ETS transcription factor ELK4)
- EML2 (EMAP like 2)
- EPM2A (EPM2A glucan phosphatase, laforin)
- EPOR (erythropoietin receptor)
- EPS8L1 (EPS8 signaling adaptor L1)
- ESR1 (estrogen receptor 1)
- FKBP5 (FKBP prolyl isomerase 5)
- FLJ11710
- FLOT1 (flotillin 1)
- FOLR1 (folate receptor alpha)
- FOXRED2 (FAD dependent oxidoreductase domain containing 2)
- GAMT (guanidinoacetate N-methyltransferase)
- GCNT2 (glucosaminyl (N-acetyl) transferase 2 (I blood group))
- GLRA3 (glycine receptor alpha 3)
- GPSM3 (G protein signaling modulator 3)
- GSN (gelsolin)
- H4C6 (H4 clustered histone 6)
- HERC4 (HECT and RLD domain containing E3 ubiquitin protein ligase 4)
- HLA-C (major histocompatibility complex, class I, C)
- HLA-DMA (major histocompatibility complex, class II, DM alpha)
- HLA-F (major histocompatibility complex, class I, F)
- HMGB3P1 (high mobility group box 3 pseudogene 1)
- HOMER3 (homer scaffold protein 3)
- HPN (hepsin)
- IGHMBP2 (immunoglobulin mu DNA binding protein 2)
- IL6ST (interleukin 6 cytokine family signal transducer)
- INO80B (INO80 complex subunit B)
- ITGB4 (integrin subunit beta 4)
- KDM5A (lysine demethylase 5A)
- KIAA0319L (KIAA0319 like)
- KITLG (KIT ligand)
- LDLRAD4 (low density lipoprotein receptor class A domain containing 4)
- MAPRE2 (microtubule associated protein RP/EB family member 2)
- MAST2 (microtubule associated serine/threonine kinase 2)
- MBD1 (methyl-CpG binding domain protein 1)
- MED18 (mediator complex subunit 18)
- MED28 (mediator complex subunit 28)
- MGC12488
- MYL4 (myosin light chain 4)
- MZF1 (myeloid zinc finger 1)
- NMT1 (N-myristoyltransferase 1)
- NOTCH4 (notch receptor 4)
- NR1H2 (nuclear receptor subfamily 1 group H member 2)
- NT5M (5',3'-nucleotidase, mitochondrial)
- PARD6B (par-6 family cell polarity regulator beta)
- PHEX (phosphate regulating endopeptidase X-linked)
- PICALM (phosphatidylinositol binding clathrin assembly protein)
- PIGN (phosphatidylinositol glycan anchor biosynthesis class N)
- PIM2 (Pim-2 proto-oncogene, serine/threonine kinase)
- PLEC (plectin)
- PLEKHO2 (pleckstrin homology domain containing O2)
- PLSCR1 (phospholipid scramblase 1)
- POLL (DNA polymerase lambda)
- PPFIA3 (PPFI scaffold protein A3)
- PRKCI (protein kinase C iota)
- PTGES (prostaglandin E synthase)
- PTPRCAP (protein tyrosine phosphatase receptor type C associated protein)
- RABGAP1 (RAB GTPase activating protein 1)
- RCAN1 (regulator of calcineurin 1)
- RGS12 (regulator of G protein signaling 12)
- RNF43 (ring finger protein 43)
- RPS28 (ribosomal protein S28)
- RTEL1 (regulator of telomere elongation helicase 1)
- SCAF4 (SR-related CTD associated factor 4)
- SERGEF (secretion regulating guanine nucleotide exchange factor)
- SERPINF1 (serpin family F member 1)
- SPINK4 (serine peptidase inhibitor Kazal type 4)
- SRI (sorcin)
- STK4 (serine/threonine kinase 4)
- SYNJ2 (synaptojanin 2)
- TAOK1 (TAO kinase 1)
- TAP2 (transporter 2, ATP binding cassette subfamily B member)
- TBC1D22A (TBC1 domain family member 22A)
- TCF3 (transcription factor 3)
- TFE3 (transcription factor binding to IGHM enhancer 3)
- TMEM144 (transmembrane protein 144)
- TMEM222 (transmembrane protein 222)
- TMEM259 (transmembrane protein 259)
- TOP3A (DNA topoisomerase III alpha)
- TTLL3 (tubulin tyrosine ligase like 3)
- XRCC2 (X-ray repair cross complementing 2)
- YY1 (YY1 transcription factor)
- ZBTB48 (zinc finger and BTB domain containing 48)
- ZNF75D (zinc finger protein 75D)

Decreased expression (94):
ABHD14A ACTL8 ALG12 ARHGAP11A ASTE1 B3GALT4 BAHCC1 BATF BICRA C14orf132 CAMTA2 CCDC85C CCDC9 CDK20 CDKL3 CHST10 COX16 CRLF1 CTSK CUZD1 CYP1A1 DDX6 DGAT1 DUSP13B DZANK1
EHBP1L1 ERCC6 FAAP100 FAM114A1 FAM30A GABRB2 GIT1 GMIP GNE GNL3LP1 H2BC4 HSPBAP1 IFT22 IGSF1 KCNK12 KRT13 LMBR1L LRP5L LRRC61 LY6D MAFB MAPKBP1 MATK MMP15 MYBBP1A
NPM3 NPTX1 NT5DC3 OLFML3 OR7E156P OSMR PCBP4 PCSK1N PGPEP1 PHLPP1 PLEKHG6 PRR14L RNF121 RPAP1 RRAGB SLC12A9 SLC47A1 SLC9A1 SP140L SPAG4 SRD5A3 SSBP3 STAG3L4 TEP1 TH
TLN1 TM6SF1 TMC5 TNS2 TRPC4AP TTC23 TUBA3C USP19 VCPIP1 WDR91 XAB2 ZNF134 ZNF212 ZNF219 ZNF280D ZNF532 ZNF675 ZNF74 ZSCAN2
